CPC020 PC3 6H-BRD-K32582686-10.0
Homo sapiens, Enrichr library LINCS L1000 Chem Pert

Set type: genes differentially expressed after treatment with a drug or compound
Resource: https://clue.io/

Up-regulated or higher (14):
- ALDH6A1 (aldehyde dehydrogenase 6 family member A1)
- AOAH (acyloxyacyl hydrolase)
- APEH (acylaminoacyl-peptide hydrolase)
- B9D1 (B9 domain containing 1)
- CACYBP (calcyclin binding protein)
- CASKIN2 (CASK interacting protein 2)
- GABRP (gamma-aminobutyric acid type A receptor subunit pi)
- GATA3 (GATA binding protein 3)
- GNB5 (G protein subunit beta 5)
- GRM4 (glutamate metabotropic receptor 4)
- HESX1 (HESX homeobox 1)
- IQSEC3 (IQ motif and Sec7 domain ArfGEF 3)
- NOTCH1 (notch receptor 1)
- PATZ1 (POZ/BTB and AT hook containing zinc finger 1)

Down-regulated or lower (26):
ZNHIT3, ACAA2, REEP4, ZNF492, COPZ1, ZNHIT6, NPY, COPS7B, RPA1, PKLR, MMP1, RREB1, CCDC85B, ZNHIT2, NPEPL1, COPS8, PTPRJ, HAX1, GJB3, OGT, HBB, OR2W1, SERPINB13, ZNF787, ZNF783,
ZNF79
